Silenced gene: VASN
Species: Homo sapiens
Database: CM4AI KOLF21J CRISPRi Gene Perturbation Atlas, Harmonizome

Up-regulated genes (262):
CCDC83, PGAP6, FOXR1, FGR, STEEP1, SLC30A5, ZNF679, TSPAN17, BCL2A1, ASB12, SLC22A8, DHRS12, HES3, LCOR, CALHM4, FGFR4, LHFPL7, CFAP47, RAB11B, GRM6, GALNT15, ZNF593OS, PALD1, CBX8, CIMIP2C,
WNT3, SERPINB8, RASAL3, VCF1, EMX2, KLK15, PTGER2, NBPF10, DBH, KLLN, PCDHB10, IGF1R, SCIN, KL, SPATA22, C19orf67, ITGAL, NXPE3, NLRP3, USP8, OGDH, HORMAD1, LRTM3, BNIP2, PLSCR1,
UMOD, MYOCOS, MISP, HLA-G, TMEM270, CCER2, WFDC1, CMTM5, IGSF23, KCNA7, SPDEF, ZMYND10, ZNF722, PARP3, PDZRN4, ITGB3, LMOD2, DEFB134, SEZ6L2, PRSS33, TESMIN, OASL, IRAG2, C6, TPM2,
SUSD3, CAMP, GDNF, SYTL4, AGAP5, GDF9, NLRC5, SLC9C2, MINAR2, OSMR, CPXM1, OSR1, DLK2, H1-6, KDELR3, DNAJC5B, HES7, MIA2, RHAG, SLC2A5, CCDC170, POTEE, AKAP6, SORBS1, C15orf62,
NQO1, TRIR, ASB9, C20orf202, MS4A15, KREMEN2, HES5, HIF3A, FAM209A, TPPP2, STAB1, SPAG8, IDUA, KLHL10, ALOX15B, PRR9, APEX2, TRAF3IP3, TMEM184A, CTXN3, SLC22A15, ABCD3, ZSCAN22, VCPIP1, R3HDML,
AKAP10, TWIST1, PCDHGB3, FABP9, NUP54, ADGB, PPP1R3G, TXLNG, GOLGA6B, BRWD1, C8orf74, TEX26, TMEM40, ARHGEF4, GRSF1, ERMN, SBSPON, CACNG1, RAX2, TXLNB, TMEM182, VSIR, TBK1, RASSF3, RLN3,
DNMT1, ERMAP, TAS2R42, SPRR2B, LRRC73, LRRC71, ARSF, CTR9, PTGDR2, SIM1, SEMA3E, THTPA, ZBED6, NPIPA5, HCRT, NPIPB8, LSP1, GCSAM, MEOX1, ENDOD1, ARHGAP36, WFDC10B, CST11, WDR5B, TBPL2,
HLF, AWAT1, OR1I1, KIF13B, CGB7, TRIM31, PRICKLE4, PIK3C2G, FOXD1, GTF2A1L, DUSP3, POU3F2, ZBTB32, MS4A1, MMGT1, CPA4, TBC1D12, IL17B, FAM228A, XPNPEP2, TNIP3, SPACA5, CSTL1, PRND, ADRA1D,
TMEM185B, ZFAND3, GCM1, SSX3, ACYP2, FABP12, CHUK, CPLX2, FUT7, SPX, APBB1IP, MGP, FNDC9, UCN2, MIA, KIF18A, IHO1, SPOPL, HTR1B, SLC22A6, PRG2, CSNK2A2IP, DNAAF1, ATP2B3, CLEC20A,
LHX5, SEMA4B, TMEM276-ZFTRAF1, LIMA1, AASS, ACSM6, GUCY2F, TPSB2, MAP6D1, NGLY1, NR1H2, PFN4, ABRA, AANAT, UPF1, OBI1, MS4A13, CPLX4, CLEC4D, CBLL1, ACOT11, C19orf53, FRMPD1, OR13G1, SNX30,
CLXN, AMBRA1, ANLN, ZNF132, SMAD7, TFPI, PIEZO2, IDI2, SLC9A5, TKTL1, AMMECR1, CCR3
